Organism: Mus musculus
Source: Enrichr library HDSigDB Mouse 2021
Set type: gene signatures collected for Huntington's disease research
Resource: https://www.hdinhd.org/

Genes (85):
Lox, Hapln1, Col15a1, Pdx1, Slco2a1, Zap70, Dpy19l2, H2ac4, Foxc1, Ccdc81, Gmpr, Apoa1, Ggta1, Pde4d, Pcdhga3, Hpx, Scel, Tbx4, Gypa, Pcdh15, Lgr5, Kcnj5, Nipal2, Btnl9, Vtn,
Fshr, Fmo5, Aqp1, Scg2, Tcim, Igf2, Golga2, Angpt2, Tecrl, Egflam, Slc25a45, Crhbp, Pros1, Paqr6, Itga11, Dkk1, Fli1, Cped1, Cd93, Sytl5, Arhgap24, Ccn4, Kel, Aplnr, Gask1b,
Tbx18, Zmat1, Acsm4, Esam, Igf1, Cdkn2b, Cyp4b1, Ecm1, Ager, Alpk2, Cdh5, Sting1, Chsy3, Resp18, Fam89a, Lypd6b, Tubb1, Arid5b, Bmp2, Insig1, Twist1, Myh13, Hoxb2, Cebpd, Spidr,
B3galt2, Pcdha3, Dio3, Sh3rf2, Spef2, Fmod, Fn1, Tbx15, Erbb4, Azin2

Gene list: Genes Down-Regulated In HD Markers In iPSCs GSE74201
Study: GSE74201
